Methotrexate-0.3 mg/kg in Corn Oil-Rat-Bone marrow-0.25d
Rattus norvegicus, Enrichr library DrugMatrix

Set type: genes differentially expressed in rat or human cells and tissues after a compound
Resource: https://ntp.niehs.nih.gov/drugmatrix/

Up-regulated or higher (324):
Srd5a3, Slc7a9, Bsdc1, Stmp1, Katnbl1, Fcf1, Cdr2, Anapc11, Hmgb2, Id1, Thpol1, Efnb3, Hpn, Slc6a18, Col1a1, Mybl2, Erp29, Lyl1, H1f0, Etf1, Creb1, Cbx5, Polr2c, Pnrc2, Hspa8,
Fam89b, Kcnn4, Syk, Asic3, Bach1, Ptp4a3, Cox7a2l, Cdkn3, Sert1, Psmd13, Tnfsf12, Bacc1, Tmem158, Psmb3, Mob2, Fmnl1, Slk, Sdhb, Idh3g, Hp, C1qa, Ywhag, Cndp1, Mrpl9, Mgst1,
Grn, Net1, Rgr, Capn9, Arrdc1, Padi3, Ddx1, Acsl4, Orm1, Lrba, Atp1a3, Pycard, Psmb10, Acp5, Csde1, Prpsap2, Pcna, Pkd2, Chrna1, Trappc1, Septin2, Oas1k, Adra1b, Trim28, Rhog,
Bnip3l, Papss1, Rpl39, Fabp4, Tmpo, Pklr, Mcm4, Vim, Fam111a, Cotl1, Mgat3, Adam10, Arl4a, Cd320, Capg, Trir, Taldo1, Arpc1a, Ctdsp1, Psme1, Otud3, Serpini2, Nlgn2, Anapc15, Or7a38e,
Ogfrl1, Clybl, Tpm4, Apoa1, Capn15, Maf1, Tyrobp, Tmem41a, Cxhxorf38, Polr2i, Creg1, Bsg, Slpi, Dohh, Arpc1b, Arhgap8, Gss, Tmbim6, Ndufb8, Cma1, Hal, Sdf2l1, Rpl21, Gatad2b, Gda,
Gars1, Cnn2, Emc6, Ubqln1, Ccng1, Lyz2, Dhrs1, Mgat1, Mxd3, Vps29, Gpx3, Adora3, Kifc1, Rhoc, Pola2, Zfp36, Cavin3, Col10a1, Stx1b, Usp2, Per1, Ccr5, Fkbp5, Dpf1, Zfp36l2,
Wbp2, Ypel3, Farsb, Eif3g, Arid2, Tfdp1, Lig1, Lsp1, Gdi2, Zfp414, Vcam1, Hmox1, Cib1, Slc14a1, Kmt2b, Or1e35b, Chst10, Gsta2, Nipsnap1, Ppm1a, Tsc22d3, Pcsk7, Spc24, Bcas2, C1qb,
Pgam1, Limd2, Selenop, Alox5ap, Npc2, Lcn2, Sft2d1, Acta2, Setd1a, Spp1, Med1, Slc16a1, Rapsn, Cln6, Usp3, Cnppd1, Ptafr, Atp5pb, Atosb, Deaf1, Prelid1, Naxe, Cyp2c22, Rai14, Hmga2,
Plbd1, RT1-DMb, Ctss, Prph, Pfkl, Nucks1, Mag, Itm2c, Gypc, Baz1b, Adgre5, Atp6v1c1, Pbx2, Cyb5a, Sparc, Ppm1f, Alox15, Psmd11, Col9a2, Plac8, Ppp1cc, Rpl12, Banf1, Cyb561a3, Glmp,
Rmnd5a, Nptxr, Slc7a7, LOC120101643, Scn4a, Adra2b, Rnf10, Nrbp1, Pth2r, Ldha, Urah, Prf1, Kel, Slc3a2, Hemgn, Tk1, Isca1, Glod5, Pgap6, Gtpbp2, Cish, Gadd45a, Id3, Pnpla2, Amfr,
Tnf, Cdc42, Eef1b2, Cd36, Asns, Zfp830, Isca2, Degs1, Gata1, Exosc2, Git2, RT1-Da, Dapk1, Ibsp, Lbr, Hipk1, Mov10, Serpina3m, Psmd4, Ddx27, Odc1, Tpsb2, Bloc1s2, Jkamp, Wdr45,
Pcyt1a, Kansl2, Smox, S100a9, Atg101, Pld2, Ltb4r, Kti12, Dennd4b, Mrps5, Map2k5, Canx, Zranb3, Echdc2, Ppp1r18, Adra1d, Alpk3, Brd2, Foxa3, Mbd3, Btg2, Ccl5, Akr1a1, Mpp1, Oxa1l,
Khk, Septin1, Tle5, Tpt1, Ucp2, Psma1, Smco4, Sars1, Msrb1, Dusp2, Fn3k, Pttg1ip, Isyna1, Fth1, Lamtor1, Ccdc174, Mob1a, Inpp5f, Exoc3l4, Gldc, Ppp1ca, Atp6v0b, Psme4, Lrg1

Down-regulated or lower (276):
Rb1, Ap1s2, Adora1, Runx1, Dot1l, Fgl2, Cxcl12, Snrpb, Stmn1, Usp14, Chmp5, Itpa, Cxxc5, Wdr1, LOC685548, Immt, Serbp1, Rbm10, Tram1, Cd53, F5, Rpia, Ptcd3, Tmed7, Vdac2,
Tcp1, Ankrd10, Vdac3, Derl1, Mki67, Furin, Mrpl18, Kcna2, Cdh1, Lage3, Sfpq, Msl2, Atp6v1a, Med24, Slc30a9, Ube2j2, Sltm, Swi5, Rbis, Ddx6, Tsc22d4, Fem1b, Acyp1, Slc40a1, Tacr1,
Nxt1, Akap17a, Csrp1, Uqcrh, Ldhal1, Prdx4, Tmed2, Arrb2, Cnot10, Rab5if, Dnajc9, Arl6ip5, Calm2, Emc10, Atp5mf, Atp5mc3, Pmpca, Fgf9, Strip1, Cnot9, Grk2, Igfbp5, Psma5, Sdhd, Dstn,
Polr2f, Cfap20, Anxa1, Minpp1, Mier1, LOC120102456, Atp2b1, Ypel4, Lcp1, Macroh2a1, Sptbn1, Ube2b, Npy, Incenp, Hdac1, Nedd4l, Ccl6, Top1, Marcks, Eif5b-ps1, Uba2, Chchd3, Sec11a, Glcci1, Wipf1,
Snrpel1, Prps1, Tln1, Haus4, Rbm25, Hmgn3, Pnp, Xpo7, Bzw2, Ip6k1, Snrnp27, Lig4, Wdr13, Pabir1, Nup210, Nup107, B3GNT1, Rps6, Urod, Ca2, Cbfb, Mrfap1, Eri1, Snx3, Eif4e,
Rbbp7, Stk10, Son, Rsl1d1, RBMXRT, Alas2, Rbm8a, Jchain, Srgn, Ppp1r9b, Hspa5, Rps8, Cox5a, Fcnb, Uhrf2, Vps72, Rpl23, Spcs3, Inpp5b, Selenof, Ran, Cnp, Nfe2, Coq3, Ppp1cb,
Ankrd13c, Cycs, Use1, Dusp7, Pgk1, Arf4, Ncapd2, Guk1, Eef1e1, H2ax, G3bp2, Eif5, Fbxw5, Topbp1, Myh9, Cr1l, Dek, Pon2, Rpl32, Akt1, Arhgdib, Ceacam9, Etnk1, Ctla2a, Tfam,
Prr13, Ccz1, Trappc13, Msl1, Ctbp1, Anp32e, Pcbp1, Clta, Copb2, Vps51, Hmgn1, Rrm1, Slc7a12, Hspe1, Rpl10, Rps17, Glul, Rmi1, Stt3b, Ndel1, Nisch, Sf3b3, Ccna2, Irak1, Rpsa,
Pck2, Churc1, Ahcy, Brox, Tubb4b, Sh3bgrl3, Tln2, Rbm39, Prg2, Zfand6, LOC366772, Txn1, Npm1, Pdia3, Thada, Cdkn2c, Hmbs, Hnrnpa1, Sdcbp, HIAT1, Hp1bp3, Tbce, Nme2, Sub1, Rrp7a,
Cox7b, Ttyh3, Mcm5, Cfl1, Cd37, Tardbp, Ranbp9, Nnt, Rps15, Tagln2, Gpha2, Rfc3, Ptpn11, Ltap1, Zc3h15-ps3, Rab6a, Bpgm, Spop, C17h6orf62-ps1, Cops4, Cdc50a, Cdv3l1, Cept1, Bcap31, Babam2,
Ybx3, Atp5f1a, Cdca4, Ola1, Cyp1a1, Hnrnpk, Hnrnpm, Rps19, Rnaset2, Dync1i2, Pacc1, Snw1, Srsf5, Tmed9, Mdh2, Dnmt1, Tuba1b, Hectd1, Xpo1, Atp5f1c, Memo1, Gmfg, Serf2, Flna, Rack1,
Atp5mc1
